Gene set: tretinoin-1049
Species: Homo sapiens
Database: Harmonizome dataset CMAP Signatures of Differentially Expressed Genes for Small Molecules
Set type: small molecule perturbation
Association: gene-small molecule associations by differential expression of gene following small molecule perturbation
Measurement: gene expression by microarray

Increased expression (99):
ABCC4 ACOX3 ALDH1A3 AOX1 APOBEC3B AQP3 ATXN1 BCL3 BCL6 BDKRB2 BTG2 CACNA1D CASP9 CBLB CDH5 CEACAM6 CLMN CRISPLD2 CSTA CYP26A1 CYP26B1 DEGS1 DHRS2 DHRS3 DOP1B
DUSP4 DYRK2 ELF3 EPAS1 EPB41L1 FAM174B FAM30A FIRRM FOXO3 FXYD3 FZD5 GPRC5A HHEX HOXA1 HOXA5 HOXB2 HOXC13 ID1 IGFBP3 IRS2 ITCH KAZN KLK6 LAMA3 LDLRAP1
METTL18 METTL5 MICAL2 NANS NPL OPN3 OSMR P2RY2 PBX1 PDCD4 PEX11A PFKFB3 PHLDA1 PLA2G10 PRKCD PRKCH PRMT2IP PRR5 PTGES PTGS1 RAP1GAP RET RGS16 RIPK4 RNASEL
S100P SCNN1A SERPINA3 SGPP1 SHB SKAP2 SLC22A4 SLC22A5 SLC35C1 SMAD3 SOX9 ST3GAL4 TGFBI TMPRSS2 TMPRSS4 TRAF4 TRAK1 TRIM2 TSC22D3 TSKU TSPAN5 TXNL4B ZMIZ1 ZNF710

Decreased expression (100):
PRPF39, MED24, WDR44, ZFP36, TOLLIP, TCEAL1, LRP3, FUT1, PMEPA1, MED22, TP53I3, GRAMD2B, FBXO5, ARL4A, DVL1, KCTD9, DUSP14, SMPDL3A, ZMAT5, TRAF5, ABCC6, MAP7D1, PRR7, ZBTB10, CADPS2,
CRY1, NXN, GTF2IRD1, RHBDF1, PLEKHJ1, RABL6, RBBP8, COQ6, ATG9A, ITPRID2, HMG20A, TFAP2C, TES, AGO1, MLLT11, HCFC2, MISP, GRB14, TBC1D12, DGKD, OSR2, CCDC92, UNC13B, ARHGAP17, SEMA3C,
MYBL1, C3orf52, STXBP1, RAPGEFL1, AMIGO2, GPRC5C, IFT46, SLC9A1, WDR47, NPY1R, CCS, METTL16, NUAK1, EVL, IFNGR2, SMAD7, EGR3, LRFN4, FOXJ2, PODXL, ARHGEF5, VAV3, SNIP1, CRYBG1, ERCC3,
IGFLR1, IGSF3, SLC2A10, GHR, SSBP2, GDAP1, ST6GALNAC2, C1orf115, PIK3R1, MPDZ, ARID5B, BRINP3, MCUB, ZC2HC1A, RGL2, ACTR3B, KCNJ3, PRR15L, ATAD5, PIK3C2B, CDC73, ADGRL2, HJURP, EPPK1, RHOB
